# Hydroxyfasudil_A-427

Organism: Homo sapiens
Source: Harmonizome dataset Tahoe Therapeutics Tahoe 100M Perturbation Atlas
Set type: drug perturbation
Association: gene-drug perturbation associations by differential expression of gene following drug perturbation
Measurement: gene expression by RNA-seq

Hydroxyfasudil perturbation in A-427 cell line (Tahoe Therapeutics)

Increased expression (100):
- HSP90AA1 (heat shock protein 90 alpha family class A member 1)
- HSP90AB1 (heat shock protein 90 alpha family class B member 1)
- AREG (amphiregulin)
- RPS12 (ribosomal protein S12)
- SEMA3A (semaphorin 3A)
- RPS8 (ribosomal protein S8)
- RPS6 (ribosomal protein S6)
- FTL (ferritin light chain)
- MYL6 (myosin light chain 6)
- RPS3 (ribosomal protein S3)
- CNRIP1 (cannabinoid receptor interacting protein 1)
- NPM1 (nucleophosmin 1)
- ERBB4 (erb-b2 receptor tyrosine kinase 4)
- ANXA1 (annexin A1)
- RPL11 (ribosomal protein L11)
- TENM3 (teneurin transmembrane protein 3)
- PCBP2 (poly(rC) binding protein 2)
- HDAC9 (histone deacetylase 9)
- RPL37A (ribosomal protein L37a)
- EIF1 (eukaryotic translation initiation factor 1)
- RPL12 (ribosomal protein L12)
- ZSWIM6 (zinc finger SWIM-type containing 6)
- SEMA3C (semaphorin 3C)
- RPL23 (ribosomal protein L23)
- RPLP2 (ribosomal protein lateral stalk subunit P2)
- RPL7 (ribosomal protein L7)
- PRRC2C (proline rich coiled-coil 2C)
- HIVEP2 (HIVEP zinc finger 2)
- NAP1L1 (nucleosome assembly protein 1 like 1)
- GOLGA4 (golgin A4)
- DNAJC5 (DnaJ heat shock protein family (Hsp40) member C5)
- TPI1 (triosephosphate isomerase 1)
- KTN1 (kinectin 1)
- RPS19 (ribosomal protein S19)
- RPL21 (ribosomal protein L21)
- ROBO2 (roundabout guidance receptor 2)
- EEF2 (eukaryotic translation elongation factor 2)
- ZBTB20 (zinc finger and BTB domain containing 20)
- HNRNPA1 (heterogeneous nuclear ribonucleoprotein A1)
- POTEF (POTE ankyrin domain family member F)
- EPHA6 (EPH receptor A6)
- EIF4G1 (eukaryotic translation initiation factor 4 gamma 1)
- EIF4G2 (eukaryotic translation initiation factor 4 gamma 2)
- RPL26 (ribosomal protein L26)
- CDK6 (cyclin dependent kinase 6)
- NACA (nascent polypeptide associated complex subunit alpha)
- PDGFC (platelet derived growth factor C)
- SRRM1 (serine and arginine repetitive matrix 1)
- HMGA2 (high mobility group AT-hook 2)
- KMT2E (lysine methyltransferase 2E (inactive))
- MPG (N-methylpurine DNA glycosylase)
- MED13L (mediator complex subunit 13L)
- HERC4 (HECT and RLD domain containing E3 ubiquitin protein ligase 4)
- SON (SON DNA and RNA binding protein)
- GOLGB1 (golgin B1)
- RPL36 (ribosomal protein L36)
- FXR1 (FMR1 autosomal homolog 1)
- BRD2 (bromodomain containing 2)
- RPL19 (ribosomal protein L19)
- ATP5F1E (ATP synthase F1 subunit epsilon)
- PSMA7 (proteasome 20S subunit alpha 7)
- OXR1 (oxidation resistance 1)
- VTI1A (vesicle transport through interaction with t-SNAREs 1A)
- LUC7L3 (LUC7 like 3 pre-mRNA splicing factor)
- GPBP1 (GC-rich promoter binding protein 1)
- HNRNPH1 (heterogeneous nuclear ribonucleoprotein H1)
- HSP90B1 (heat shock protein 90 beta family member 1)
- PLK2 (polo like kinase 2)
- HSPD1 (heat shock protein family D (Hsp60) member 1)
- RPS26 (ribosomal protein S26)
- PDK4 (pyruvate dehydrogenase kinase 4)
- DSPP (dentin sialophosphoprotein)
- RPL3 (ribosomal protein L3)
- SRRM2 (serine/arginine repetitive matrix 2)
- CPOX (coproporphyrinogen oxidase)
- ANKRD11 (ankyrin repeat domain 11)
- ZNF638 (zinc finger protein 638)
- HSPA1A (heat shock protein family A (Hsp70) member 1A)
- EXOC6B (exocyst complex component 6B)
- RPS13 (ribosomal protein S13)
- PPP6R3 (protein phosphatase 6 regulatory subunit 3)
- AKAP9 (A-kinase anchoring protein 9)
- PCDH9 (protocadherin 9)
- INTS6 (integrator complex subunit 6)
- SYT1 (synaptotagmin 1)
- RPL31 (ribosomal protein L31)
- C6orf62 (chromosome 6 open reading frame 62)
- APLP2 (amyloid beta precursor like protein 2)
- REV3L (REV3 like, DNA directed polymerase zeta catalytic subunit)
- WWOX (WW domain containing oxidoreductase)
- SET (SET nuclear proto-oncogene)
- DSTN (destrin, actin depolymerizing factor)
- EZR (ezrin)
- YAP1 (Yes1 associated transcriptional regulator)
- HSPA9 (heat shock protein family A (Hsp70) member 9)
- HUWE1 (HECT, UBA and WWE domain containing E3 ubiquitin protein ligase 1)
- EIF3A (eukaryotic translation initiation factor 3 subunit A)
- RACK1 (receptor for activated C kinase 1)
- PHC3 (polyhomeotic homolog 3)
- YBX1 (Y-box binding protein 1)

Decreased expression (100):
SMURF2, CUBN, ALDH1A1, GAPDH, KPNB1, NHSL1, ACTG1, MYL12B, TMEM123, SERPINB2, ERRFI1, HSPA5, SRGAP1, CLDN1, ZNF804A, IFIH1, ERO1A, PGK1, YBX3, JMJD1C, TMEM41B, TM4SF1, GNAS, AHNAK, FUS,
RASAL2, BRI3BP, MACF1, LOC112694756, MKI67, RPL35A, H1-0, LARP1, TPT1, TUBB, TXNRD1, ARL6IP1, MAP1B, KDM3A, SPATS2, TMEM131, DCBLD2, KIF18B, KHDRBS1, SCD, DLGAP1, XPO1, PITPNC1, S100A6, CCND1,
RPL38, RPL6, SPRED2, CDH12, PEG10, FAM110C, GNB4, SLC2A3, GNB1, TNFRSF10B, CCT8, CMSS1, GFPT1, TPM4, TFPI, TWSG1, WDR45B, EHBP1, ACTR2, CDK12, G3BP1, TUBA1C, KHSRP, RAP1GDS1, ITGA2,
NF1, SLC39A11, DENND5B, HNRNPD, MTAP, MMP12, AFG3L2, SMYD3, RAB1A, FAF1, ZNF217, DIP2B, HNRNPK, DLC1, CDK17, TUBB6, MDM2, VCL, LMO7, PLEKHB2, KCNQ5, NAV3, UBTF, ACSL4, RAD21
